# CPC018 A549 6H-ouabain-10.0

Organism: Homo sapiens
Source: Enrichr library LINCS L1000 Chem Pert
Set type: genes differentially expressed after treatment with a drug or compound
Resource: https://clue.io/

Up-regulated or higher (143):
ABCA5, ABCD3, ACVRL1, ADAMTS7, ADCYAP1, AKR1B1, ALPK1, ALX3, AMDHD2, ANKRD10, AP2S1, APOOL, AQP1, ARHGAP33, ARHGAP35, ARID5B, ASAP2, ASIC2, ATP11A, ATP1A1, ATP2B1, ATXN2L, B9D2, BCLAF1, C11orf71,
C1QA, C1QB, CA4, CACNA1I, CACNG5, CALU, CAPN10, CARMIL1, CCDC170, CCDC59, CCL25, CCND2, CCR9, CD44, CEP72, CEP85, CERS4, CFH, CHD8, CLCNKB, CLDN7, CLN8, CNPY2, COCH, COL1A1,
CTDP1, CTDSP2, CYP46A1, CYTH1, DCHS2, DDAH1, DDB1, DHRS12, DLEC1, DOCK2, DPM2, DSG2, ECH1, EEA1, EGF, ELAC2, EMC7, EN1, FAIM, FAM149B1, FRY, GABRA3, GGA2, GJD2, GLP2R,
GOLGB1, GPR107, GRM5, GTSE1, GZMA, H4C4, HDAC6, HNF1A, HNF4G, HNRNPA3, HNRNPAB, HOXB8, HTR5A, IER3IP1, IGF2R, IKBKE, IL6ST, ITM2B, JPT2, JUN, KIF18B, LAP3, MSRA, MTFR1, MYOZ2,
NABP1, NIPSNAP1, NOP14-AS1, NOS3, NOTCH1, NOX4, NPC1, NPY, NRSN2, NTRK2, NUSAP1, ODAD2, OPRM1, PHKB, POLR1C, PPIL2, PPP1CA, PPP2R5C, PPP2R5D, PPP4C, PRAMEF12, PRCP, PTPN21, RAB3GAP2, RAD50,
RBPMS, RIPOR1, RREB1, SH3BP5, SLC26A1, SLC5A6, SMYD3, SYK, TAF1A, TAF4, TBC1D1, TBC1D9, TCF12, TMT1A, TRIM13, UBQLN2, UTP14A, XBP1

Down-regulated or lower (91):
- SRGN (serglycin)
- SNHG20 (small nucleolar RNA host gene 20)
- EDNRB (endothelin receptor type B)
- HUS1 (HUS1 checkpoint clamp component)
- RFPL2 (ret finger protein like 2)
- IGHM (immunoglobulin heavy constant mu)
- RECK (reversion inducing cysteine rich protein with kazal motifs)
- VIPAS39 (VPS33B interacting protein, apical-basolateral polarity regulator, spe-39 homolog)
- ACSL5 (acyl-CoA synthetase long chain family member 5)
- OGT (O-linked N-acetylglucosamine (GlcNAc) transferase)
- RFC2 (replication factor C subunit 2)
- CD86 (CD86 molecule)
- DNAI2 (dynein axonemal intermediate chain 2)
- DOCK6 (dedicator of cytokinesis 6)
- ARHGAP15 (Rho GTPase activating protein 15)
- ASGR1 (asialoglycoprotein receptor 1)
- CREBBP (CREB binding lysine acetyltransferase)
- CDHR1 (cadherin related family member 1)
- CNGB3 (cyclic nucleotide gated channel subunit beta 3)
- FAM120A (family with sequence similarity 120 member A)
- HLA-DRA (major histocompatibility complex, class II, DR alpha)
- PLP1 (proteolipid protein 1)
- ICAM3 (intercellular adhesion molecule 3)
- LYRM1 (LYR motif containing 1)
- JPT2 (Jupiter microtubule associated homolog 2)
- PHGDH (phosphoglycerate dehydrogenase)
- BSPRY (B-box and SPRY domain containing)
- HSPH1 (heat shock protein family H (Hsp110) member 1)
- ASB4 (ankyrin repeat and SOCS box containing 4)
- SIKE1 (suppressor of IKBKE 1)
- DTNA (dystrobrevin alpha)
- LPGAT1 (lysophosphatidylglycerol acyltransferase 1)
- CSF2RA (colony stimulating factor 2 receptor subunit alpha)
- DDX47 (DEAD-box helicase 47)
- GZMK (granzyme K)
- BRD3OS (BRD3 opposite strand)
- PAK6 (p21 (RAC1) activated kinase 6)
- SERPINB3 (serpin family B member 3)
- MMP1 (matrix metallopeptidase 1)
- SPPL2B (signal peptide peptidase like 2B)
- LDLRAP1 (low density lipoprotein receptor adaptor protein 1)
- PTK2B (protein tyrosine kinase 2 beta)
- SRPK3 (SRSF protein kinase 3)
- CRTC3 (CREB regulated transcription coactivator 3)
- STAT5B (signal transducer and activator of transcription 5B)
- CYLD (CYLD lysine 63 deubiquitinase)
- FAM182B (family with sequence similarity 182 member B)
- CTSE (cathepsin E)
- PLXNA1 (plexin A1)
- EGFR (epidermal growth factor receptor)
- ACAA1 (acetyl-CoA acyltransferase 1)
- SSTR3 (somatostatin receptor 3)
- GPR135 (G protein-coupled receptor 135)
- ATXN7L1 (ataxin 7 like 1)
- MRPL44 (mitochondrial ribosomal protein L44)
- NREP (neuronal regeneration related protein)
- JHY (junctional cadherin complex regulator)
- SLC38A7 (solute carrier family 38 member 7)
- FLAD1 (flavin adenine dinucleotide synthetase 1)
- SLC4A5 (solute carrier family 4 member 5)
- CYP2E1 (cytochrome P450 family 2 subfamily E member 1)
- JMJD7 (jumonji domain containing 7)
- ARID3B (AT-rich interaction domain 3B)
- ANAPC5 (anaphase promoting complex subunit 5)
- HNRNPH2 (heterogeneous nuclear ribonucleoprotein H2)
- BNC2 (basonuclin zinc finger protein 2)
- IFT74 (intraflagellar transport 74)
- CDC45 (cell division cycle 45)
- SLC22A1 (solute carrier family 22 member 1)
- ZNF586 (zinc finger protein 586)
- FAM53B (family with sequence similarity 53 member B)
- KIAA0509
- DNAH9 (dynein axonemal heavy chain 9)
- HFE (homeostatic iron regulator)
- BCKDHB (branched chain keto acid dehydrogenase E1 subunit beta)
- NRAS (NRAS proto-oncogene, GTPase)
- CEP135 (centrosomal protein 135)
- CD8A (CD8 subunit alpha)
- PRR5 (proline rich 5)
- CORO1A (coronin 1A)
- NUS1P3 (NUS1 pseudogene 3)
- FLT1 (fms related receptor tyrosine kinase 1)
- EML3 (EMAP like 3)
- EMC8 (ER membrane protein complex subunit 8)
- AMZ2 (archaelysin family metallopeptidase 2)
- DICER1 (dicer 1, ribonuclease III)
- MELK (maternal embryonic leucine zipper kinase)
- CRY2 (cryptochrome circadian regulator 2)
- PLS3 (plastin 3)
- CENPC (centromere protein C)
- SCRN1 (secernin 1)
